Gene set: GSE142210 2 V 5 PANOBINOSTAT HUMAN (part 1 of 2)
Species: Homo sapiens
Database: Enrichr library RummaGEO DrugPerturbations 2025
Study: GSE142210
Set type: genes differentially expressed after treatment with a drug or compound
Resource: https://rummageo.com/

Up-regulated or higher (1691):
TRAF1, MAK16, FICD, TDRD3, USP22, NIBAN1, LRP12, MCM6, TNFRSF14, EIF3B, ASB1, CDC16, DPH2, HNRNPD, TMEM18, FNDC3B, RNPEPL1, NACA, TBX15, MSL2, GPRASP2, TACC2, CCNJ, PRKRIP1, TACO1,
TAB2, HCFC1, HOXD10, PSMC2, PROM2, MPP3, LONRF2, TFE3, CDK2AP2, DCAF1, ADCY7, GMEB2, PUS1, TMEM52B, ZBTB20, STK11IP, NDEL1, MYOF, ANKRD28, NDC80, AEN, POM121, ZBTB1, ZFPL1, EIF1,
GLYCTK, AIM2, TBC1D15, DGKE, TRIM44, PFAS, PLPP5, SNX5, SUPV3L1, UHRF1, UBE2L3, ABCE1, LSM14A, ATXN7, AKAP8, HDGF, RAD51, PPP3R1, PCYT1A, FOXF2, TRMT2B, TENT4A, IMMT, CXCL2, CCDC59,
ARTN, JOSD1, EIF2B5, CES1, RLIM, CCT6A, IARS1, HOXD13, CDV3, AHSA1, MED22, MPDU1, ARHGAP21, TBC1D3L, FOXJ2, SUSD5, ZNF275, PSMA1, NAA50, NUCKS1, BORA, MBD1, WDR45, URM1, ZC3HC1,
TRIM8, KPNB1, DXO, SCRN1, LRFN4, CCDC163, DESI2, DERL2, CTTN, PHTF1, TXNDC15, CTBP2, U2SURP, PTPN23, CLCC1, NFYC, PSMC6, YAP1, FBXO4, SYNCRIP, B4GALT1, EARS2, NOL10, WDR74, CDK6,
ZNF747, DPP9, TCERG1, PPP1R18, NSUN2, ACVR1, USP7, SACK1G, TATDN2, RFWD3, NTN4, PLEKHO1, FIZ1, DNAJC3, NCDN, TEAD4, UBE2E1, MGRN1, CRYBG1, NRG1, HSPH1, HOMER3, COMMD7, ZNF385D, SURF4,
STK35, ANKLE2, VEGFC, UBXN8, WNT5A, AMIGO2, ASPH, ZNF426, INHBB, ZNF532, SLC35F6, TSR2, GAR1, PHF1, EPC2, RIN2, DCLK2, BLOC1S3, RTKN, ZBTB8A, NPAS2, GPT2, PEA15, ARNT2, RAB11FIP2,
MYBBP1A, LONP1, KIF2C, PSMB6, RAB36, ARFGAP2, TRIM39, PMM2, DENND5A, RTCA, FBXO30, PA2G4, IKZF4, PARVA, TMED7-TICAM2, EMP3, MTREX, DBF4B, HNRNPR, MLH1, AKR1B10, MCM5, SMARCAD1, RNF4, MCF2L,
NFKB1, SPAG7, OTUB1, PDCD7, DDX59, IGHMBP2, GPATCH3, CMKLR2, BHLHE40, SF3B1, HNRNPH3, DAB2, SENP1, SLC35C1, INTS3, TSSC4, CDK5RAP2, C1S, CCDC102A, SF3B3, KHDC4, NCOA2, DNTTIP2, TOR3A, CERS2,
RBPMS2, RAB21, LACC1, POLR3C, TRAPPC10, PGAM5, NCF2, DIAPH3, EDEM1, ZNF787, LRP8, CHD1L, C8orf33, LTV1, GMPPA, AGO2, RAD9A, SMARCB1, TYMS, IL7R, TMEM154, TRPC4AP, LRIF1, RBM5, HNRNPDL,
LATS1, SRP68, NEDD4, FGF13, MICALL1, MLLT11, EIF4B, DUSP16, KCTD9, RIN3, HYOU1, MSN, SRP19, MVB12B, NGF, SNX9, SHMT2, ADAM17, CCNE2, NRP1, OSBPL2, HSPE1-MOB4, REPS1, LTBR, NEXN,
MRPL3, TM9SF4, SSH1, SETD1B, DDX6, KAT7, PHETA2, SLC7A1, EGLN2, EIF4G1, PRDM11, ZNF484, SAP30BP, GTF2I, CCNB2, EEF1AKMT3, TFPI, FKBP2, MESD, KNSTRN, MTMR4, SART3, PSMD7, PITX1, PHF19,
CHST3, ARID2, GNB1, PPRC1, HFE, VPS35L, POLR3E, ATXN7L2, FAM174C, SLC5A6, HSPA14, STK36, ZFX, GBE1, UBE2Z, KDELR1, MYO1E, ARHGAP11A, HPS4, DCPS, HSPA12A, TMEM106A, B3GALT6, ZBTB38, HMGA2,
DDX17, MAPKAPK5, CSNK1E, DOCK7, ZNF652, SFMBT1, DUS3L, USP13, ADI1, HAPSTR1, GMPS, AP3S2, NR1H2, ARFGEF2, BRPF3, PPID, TNFRSF1A, TOP3A, DCTN4, POGK, ZCCHC8, NUDT3, IMPDH1, SEL1L3, RASAL2,
SLC19A1, MED10, ZNF521, ZFP64, MTDH, GTF3C4, VPS54, RABL6, TRIB3, PAX3, TIMELESS, KIRREL1, SORBS3, NSD3, DNAH5, CASP7, WNT5B, UNKL, SLC38A1, FNBP4, RTN4, UBE2D3, NAMPT, DZIP1, NAA60,
SH3RF1, SH3TC2, RELA, SH2B1, UBA5, CLINT1, TNFRSF12A, NOL12, ZNF773, GFPT1, HPD, SLC35H1, PPP4R3B, WNT3, USP9Y, USP1, KMT5A, SNCG, FAAP24, RNASE3, MYPN, CYB561, CSK, TTC7B, MEPCE,
KIAA0930, ACSL5, STX16, SLC6A9, RAD51AP1, ANKRD44, BRSK1, USF2, SIM2, USF3, PCBP1, MTHFD1L, ADNP, IL1R1, EYA4, NCAPG2, BET1L, SPOCD1, B4GALT2, STX5, KDM5D, PKN2, LRIG3, PTBP1, NUP153,
MBTD1, ITPA, JADE2, SCAF8, DHX33, GPATCH4, UBE2G1, RBM17, CTPS1, CCDC9B, FOSL1, SMARCD1, CUL1, EMG1, LIN54, ANAPC1, GPX8, TRAF3IP2, CDCA5, POU6F1, SLC7A11, MTA1, CAPN2, ZFR, ADAMTS6,
METTL4, ARHGEF2, UBQLN1, PSMC1, GEN1, DDX49, RPTOR, SYVN1, GSK3A, HSPE1, EIF4G2, SPDL1, RBCK1, DDX39A, NR1D2, TANGO2, PSMD2, TOMM40, METRNL, URGCP, CHTOP, CD2BP2, STAT5B, SEC63, PPP1R15A,
RIPOR1, MSTO1, GPSM1, SLC35B1, KDM5C, DHX37, NAIF1, PSME4, PDS5A, RAD52, SP100, EPDR1, PYGO1, COL1A2, DIS3L, SLC2A10, PLK4, GORASP2, AP4S1, RAD23B, DUS1L, MAML1, DDX42, MCRS1, ZNF26,
SMYD5, HEATR1, FAM219A, CDKAL1, PSMC3, GINS3, CTDSP1, PSMD11, USP21, CMTM4, RCN1, METTL16, BAG2, SEPTIN5, DGCR8, ATXN2L, USP24, KPNA4, ZWINT, PBLD, ZFY, COPA, NSD1, ZYX, SMC4,
LURAP1L, COL5A2, TNNC1, DPEP2, ARCN1, WRN, CAPRIN1, NAT9, UFC1, ALYREF, PAN3, INO80D, ZNF234, CDC42BPA, NCKAP1, PPIF, PPIP5K2, RNASEH1, ZNF326, ZFAND2A, NMT1, DNAJB9, TBC1D10B, SETD7, CCNT2,
MMP19, SELENOS, AP5Z1, MCM3AP, RBM39, ZNF746, TAOK1, CRELD2, CLCF1, WDR5, FANCA, LZTS2, KDM2B, DHX38, SLC66A1, FAM241B, MTHFD2, MSRA, RAB33B, VAV2, GCNT3, TRMT61A, ASAP2, GLIS3, SNX21,
NR2C2AP, CRTC3, FMC1-LUC7L2, IDE, PHF11, DPEP3, ADAMTS12, PABPN1, AGPAT3, ZBTB12, CMPK1, INTS6, CYP27A1, EFS, GRB10, ILF3, HOOK2, NCS1, USP5, EPB41, B4GALNT1, NIPAL3, AKT1S1, NUDC, SHCBP1,
MED12, DUSP7, TMPO, ITPRIPL2, TRIP6, LEF1, TRPA1, ITPKC, NUFIP2, PTPRA, TRAF3, ZNF384, ATF5, SLC25A38, SLC35F2, KLHL21, PHLDA3, MTMR1, CDC20, RUSC2, RABL3, INHBE, PLEKHA2, SLC15A3, COX10,
NSMAF, FAIM, RPRD1B, CENPN, TASOR2, GPRC5C, SFXN5, PRR3, MOB3C, TMEM43, ZBTB7B, TGFB2, SMG5, GTF3C6, DIO2, ZNF770, YBX3, CPNE2, C6orf89, MAU2, UBIAD1, SEC24A, MIX23, LAMB1, RHOQ,
COG7, RFFL, WIPI1, FERMT3, ORAI2, TALDO1, FMN1, QRSL1, PKN3, MED13, FOXM1, DHX35, TNIP2, PDAP1, PSMD1, TMEM62, FKRP, NXPE3, HIPK3, ACTMAP, ZSCAN29, HSPB8, NYAP2, TNPO2, PSMB10,
TMBIM1, ATP9A, TNIP1, ZNF202, FST, SEPHS1, NME6, PRDM4, DDIAS, KRR1, PTPN18, ARAF, TMEM39A, PDCD1LG2, ATF6B, COA7, LRRC41, USF1, SETD5, ZMYND11, HECTD1, CIP2A, HSPA6, PPP1R11, AXL,
DHX34, MMP14, MX1, HDAC4, XRCC5, RGMB, STX4, ZFPM1, YJU2, IPO4, WDR4, TMF1, RBM14-RBM4, TRMT13, STK32B, KIF21A, TXNRD2, TNPO3, SCARA3, RFLNB, EXOSC8, ENOX2, TFG, FBXO11, PDGFA,
CWC22, ING5, CARD8, CPEB2, TPM4, ISY1-RAB43, KDM4A, UGDH, ZNF644, ZC3H7B, CAVIN3, WEE1, RBSN, RAD23A, DNPEP, SMIM10L1, CTNNA1, GCNT2, ST7L, MANEAL, DDX56, NUP50, AURKA, INHBA, RBM42,
TBX2, SRSF3, RNF169, CFLAR, NAT8, BRD1, GTSE1, CCNB1, COG1, POFUT2, STYK1, TRMU, EPRS1, ARFGAP1, SMC1A, TFAP4, PGGT1B, SON, MAPK1IP1L, CDK4, E2F3, CCDC149, TCF25, ZNF783, USP47,
APH1A, HNRNPA3, PARP11, ZFAND3, SHLD2, CAPN1, ZNF486, TUG1, LIN9, RCC1L, SSRP1, P2RX6, NSUN3, PDE5A, ZNF853, ALKBH6, COX19, KHDRBS1, PHF2, KRABD4, AMPD3, CCDC22, LRRFIP2, MCM8, MSL1,
IGF2BP3, ARHGAP1, MED24, E2F7, CNPY3, RELT, E2F4, ZSCAN12, LPXN, ZNF398, ZNF362, RNPS1, TAF1D, SLC37A2, TLNRD1, SARM1, CPSF7, ARMCX5, CARD6, WDR76, HSPA1B, POLDIP3, BDH1, HNRNPAB, SIRPA,
SUDS3, SLC25A13, USP25, DENND2B, SFPQ, HMMR, EME1, CAMSAP1, PDGFRB, UBXN4, UCK2, ATG13, MRM1, CXCL3, RANBP1, SCMH1, BIRC6, ACO2, GRWD1, DNAJC17, PFN1, MCM9, DGKD, KCTD15, TOP1,
ZBTB21, TARBP2, KCNE4, NUP62, CLMP, KIAA0753, PTGFRN, ZC3H3, SPAG5, APCDD1L, FOXO3B, KIF14, CUL7, SET, GRK2, MYSM1, MLKL, MTBP, SPART, ZNF710, LMNB2, PLAGL2, BAZ1B, TULP3, RTL6,
AVEN, RRM1, TNFRSF11B, RHBDD3, CKAP4, KIF1B, CEP20, MED16, C1orf159, DDX54, GOSR1, PARP14, FAM120A, PSMD12, NAV3, ZDHHC18, TMEM87A, ELAPOR1, VEGFA, CARS1, TELO2, STING1, EIF5, PSMC4, GTF2H1,
TRIO, RBPMS, ZNF804A, PARP16, PLAA, MCM3, F2RL2, OTUD4, NACC1, SDF2L1, MARS1, HNRNPK, C19orf12, WASF2, PTPN11, HECW1, SMARCA1, UBE2C, GABPB1, SLC39A7, DHX30, CENPO, GTPBP4, ORC3, CCNK,
SNTB1, MTX3, ABL2, CELF1, ZC3H12C, RTEL1, FLII, HUNK, POLR3D, RRP1B, UAP1, ZC3H11A, FBXL19, ITPKB, CCDC86, SLC7A6, FAM111A, UTP20, ANKRD52, NUP155, SLC36A4, XIAP, GFER, ATL1, SMOX,
IBTK, POLR2D, WDR6, ATAD3A, MED13L, LHFPL2, SRMS, MYG1, DUSP12, TBXAS1, ORC6, N4BP2L2, PBX2, ZBED3, FASTKD2, SH2D5, GTPBP1, PCGF3, KYNU, PPAN-P2RY11, WDR18, CAMKK1, COLEC11, XAF1, STAG2,
TPCN2, ELMOD3, CNOT1, HERC2, NACC2, OSMR, LRRN2, ASPSCR1, MAT2A, PITRM1, AATF, ZNF76, RBM15B, CHORDC1, BIN1, LOX, RNF10, HNRNPUL1, ZMYND19, PES1, KDM2A, ZXDB, RCC2, ITFG2, ZNF777,
NUPR1, FAM217B, FAM168B, HKDC1, UFM1, WBP11, ZNF689, FIP1L1, ZNF827, TIRAP, PNN, SEC24D, TNFAIP2, ARHGDIA, BCAT1, SMPD4, FBXW10B, NCSTN, KLF7, JPH2, DYRK1A, ZNF550, DDR2, NFXL1, RAVER1,
CASC3, SEPTIN9, ZNF764, ABL1, FAM171A1, RBBP4, VPS36, KCNMA1, ROBO3, SMURF1, SYDE1, AP5B1, FBRS, KIFC3, C11orf58, DRC4, ARMC5, ERBIN, NR2C2, FOXG1, PCF11, EIF4A1, CEBPG, CORO2B, BCLAF1,
IQGAP3, PRPF39, ZNF444, FANCI, MCPH1, ADRM1, NSMCE4A, LIF, TDG, GPAT3, NOL8, PRC1, KRT16, TIAL1, ACSS1, PER3, PANX2, PARP3, MIS12, DNAJB12, PATZ1, DNLZ, MRPL9, CCNT1, LARP4B,
CYTH2, FMNL1, TRIM22, BBX, HNRNPM, WDR82, ANAPC7, SUMO2, SRPRA, WDR73, NRSN2, RABEP2, NPRL3, FLVCR1, ACTR3, PARP10, PYCR1, UNK, PDIA3, SLC3A2, KLF11, CDK16, DOCK10, RNF220, SERP1,
BRD9, STRN4, TMEM79, TET3, KIF4A, INTS14, TAF1, ADCY8, ZFP91, KEAP1, POLD3, MDFIC, MED8, PKP3, ZNF736, MCFD2, POPDC3, SANBR, NCKAP5, TOR4A, MARVELD1, MSANTD3, PMEPA1, TRIP13, GCLC,
TIMM44, SF3B4, CKAP2L, NSUN4, PPP2R1A, PRR22, AMMECR1L, ELAC2, LRRC47, VBP1, GK, HMBOX1, ARHGAP31, DYNC1I1, UFL1, L3HYPDH, ZNF367, ZEB2, PAFAH1B1, SHISAL1, XBP1, MAGOHB, USP11, ABHD4, DGKG,
ZXDA, MON1B, DRC9, GADD45A, EWSR1, MTMR2, PSMB7, SNAPC5, FARSA, ELF4, TOP1MT, DNAAF5, DVL3, PAICS, NEK6, TARDBP, TMED1, PDXDC1, HAUS8, LDB2, MEX3C, RBAK-RBAKDN, TMEM200C, NAXD, AHRR,
WDR43, KAT2A, ZFTA, SENP6, SMIM44, TMCO4, CTBP1, CANX, PXDC1, HIPK2, KMT5B, TTC27, IFI35, DPP3, UBASH3B, RBM33, NF1, NPEPL1, GGNBP2, NPEPPS, HDAC7, RBM4B, MCUR1, AK4, MIURF,
YME1L1, LETM1, AFF4, DNAJC11, JPT2, POGZ, PMF1-BGLAP, USP36, MYO19, TPX2, N4BP2, TOE1, MAPK6, XPO4, CTSL, PRKCE, AFG1L, SH2D4A, PSMB2, CASP4, TP53I3, SMAGP, SPCS2, PIGW, PRCC,
RAN, EPC1, ABCD4, SLC10A7, BLTP3B, C6orf62, HSPD1, ARSJ, DNAJC5, TMEM201, GPC1, GARS1, CDC25A, QTRT2, ANKRD40, NARS1, TCF12, TBKBP1, ATIC, BTN2A1, RNF6, RUNX2, PSMD14, TJAP1, DKC1,
NOD1, CCT5, RAD51D, NUP107, KCMF1, DDX46, TRIP12, SYNC, SFXN2, AXIN1, RPRD2, TAF6L, HOXC8, HNRNPL, CLASP1, VAPB, PDIK1L, ABCC3, CDC42EP1, INO80, SULT1A1, ZDBF2, UBE3A, MAF1, MAFG,
UBTF, PLK1, INPP5E, SUPT20H, PIGO, SNRPA1, MORF4L1, IVNS1ABP, SART1, SPATS2, CCDC9, AIMP1, NOP56, USP14, ASXL1, NGRN, IRAK1, XPOT, OBSL1, NECAB3, RGS14, VLDLR, SCYL1, DDX1, CUL3,
DOHH, TMPRSS4, ADAM12, PUS7, RPL7L1, PTPN12, REV1, SH3KBP1, HSPB1, NCAPG, XPO1, CDK2AP1, CDC45, FOXL2NB, MAP4K4, COPG1, GPR107, ARMCX5-GPRASP2, FBXW4, STC2, DOLPP1, ERAL1, ZNF263, FHL2, MBD4,
TFDP1, TSKU, DNAJC2, CCDC137, ZZZ3, LOC102724560, E2F1, RAB3IL1, CRCP, AIFM2, STK24, NECTIN4, MAGED1, KDM3B, DEDD2, MYC, UBAP2L, DNAJC22, ZFYVE9, CNOT9, ANKMY1, PPWD1, CSNK1A1, ZBTB2, DDX5,
CNOT3, CDCA3, ATAD3B, PRDM16, CWF19L1, COIL, TMEM164, ZNF300, SRC, SRSF4, TSR1, CENPA, TARS1, DDX18, DDRGK1, BRF2, LGALS8, DEPDC1, ECPAS, UBE2Q2, RBM26, LARS1, MAP3K20, TRIM5, RRP12,
AMER1, HMGN2, TUBGCP3, GTF2F1, TLK2, FGD1, ZC3HAV1, CDCA7, RAB35, IREB2, GABARAPL1, CDK17, CTDNEP1, SLC16A14, TLK1, EIF4ENIF1, TXNDC5, PUM3, SAMD9L, SPINDOC, MX2, NPRL2, SRRT, HGS, HOXC6,
SRP72, IQGAP1, NUP85, ZBED1, FOXD1, NPAS3, ZNF358, FBLIM1, NDST1, GCN1, NFKBIB, DHRSX, KBTBD2, DERL1, XPO6, HSPA9, DDX51, ALPK2, KCTD5, ABR, C5orf34, UBE2R2, HNRNPU, METTL2B, PUF60,
KHSRP, BCL2L2, SRSF10, SLC43A3, MYLK4, LMNB1, ZNF660, IFI16, LTO1, ZNF621, FKBP11, SERPINB8, QSER1, FUBP1, PLOD3, IFRD2, SETDB1, FKBP4, SMARCC1, PEMT, TGFB1I1, FRMD4B, DNAJA1, ZNF282, IMP4,
PRDM5, MAFF, ALG12, SF3B2, DEK, ZNF189, STRN3, NAA15, FOXL2, AKAP6, AKT1, SLCO2B1, NEMP1, COL6A3, PHGDH, CHRAC1, TMX2, ATP10A, MRTO4, SRSF5, C8orf82, CPEB1, VRK2, BLTP3A, APOL6,
CDC23, RGS20, RASSF1, B3GNT9, SHROOM1, WAC, SRSF7, AK5, SLC38A6, EVA1A, HDAC9, DAZAP1, GTPBP6, MID2, DCTD, PRPF6, STOX2, PWWP2B, DCP1A, HELB, CDCA8, SMNDC1, GNAQ, RBMX, LPAR1,
CDT1, SH3BP2, MSX1, PBDC1, CSNK1D, TXLNA, SH3GLB1, DTX3L, SLC25A37, GRPEL2, ABCF2, CUL4A, HSF1, ARMC6, BUB1B, CARD16, TPD52L2, VAMP2, ARHGEF1, MYBL2, NSD2, PRNP, CPNE8, SMG9, CDH6,
SMCR8, RNF103-CHMP3, CSF1, NMI, PSMC5, EXOSC10, DNAJB11, ADPGK, SERPINH1, SRSF6, HAUS2, FTSJ1, EIF4EBP1, CNRIP1, ANP32B, DTX3, RIOX2, HMGB2, UBFD1, NNMT, KIF23, TNS3, HSBP1L1, SUV39H1, SEC61A1,
ZNF655, TMEM268, ZHX2, HNRNPA2B1, SPOUT1, TMEM214, VCP, CACNB1, LARP1, STIP1, GTF2IRD2B, ATXN1L, CRYBA2, MGST1, YY1, RBM10, PITPNM2, PSMD3, YDJC, MCM7, ZCWPW1, HNRNPH1, BAG3, DEAF1, PHEX,
RACGAP1, ANO6, TUSC1, GLP2R, INPPL1, POGLUT3, TIMCC, TEAD3, PPP4R3A, ZNF395, LMAN1, ARL8A, DDX39B, ZC3H7A, PAPSS2, UBE2M, RXRA, GPBP1, RGS12, EIF3J, NPLOC4, CUL5, L3MBTL2, ETS1, MDM2,
TP53BP1, TDP2, NCLN, STT3A, UBE2J1, ATN1, LUC7L2, LRRC59, MTA2, HSP90AB1, NELFCD, EXOC7, DPYSL3, CCDC50, IL6, U2AF2, SRSF8, C1orf216, CENPL, TACC3, DAXX, SF1, CKS1B, SMARCE1, DNAJC7,
KIF18B, ZNF888, TLCD3A, PARP4, CLN6, ARF1, NAT10, ZIC5, AKT2, WDR13, TEPSIN, PTPN9, SPATS2L, SH3TC1, TP53, SSR3, IQCB1, ALG14, AKR1B15, CDK12, SUPT16H, PBRM1, GMPPB, U2AF1, BCAR3,
TNPO1, KIAA0232, AKR1C1, HDGFL3, PHLPP2, TOPBP1, MTIF2, VPS52, TOR1A, WAPL, TIGD5, PPP1R14B, RPN1, DRC8, ZCCHC3, NOL7, PRPF8, NAA25, RAB43, MAZ, THAP4, SRSF1, WDR45B, CAMSAP2, CSDE1,
TYW3, FHIP2A, WARS1, YARS1, EIF2S2, LANCL2, C1orf174, HJURP, UBP1, SLMAP, WDR62, SEMA4C, GLDN, CMTM3, SRF, MTRFR

Down-regulated or lower (1816):
A4GALT, AAMDC, ABAT, ABCA13, ABCA3, ABCA7, ABCB9, ABCC10, ABCD2, ABCD3, ABCG1, ABHD10, ABHD12, ABHD17A, ABHD6, ABLIM2, ABRAXAS1, ABTB2, ABTB3, ACAA1, ACADSB, ACBD4, ACBD7, ACER2, ACO1,
ACOT7, ACSF2, ACSL3, ACSL6, ACSM3, ACSS2, ACTBL2, ACTG1, ACTG2, ACVR2A, ADA, ADAM11, ADAM15, ADAM19, ADAM22, ADAMTS14, ADAMTS15, ADCK5, ADD3, ADGRB2, ADGRE1, ADGRL2, ADISSP, ADRA1B, ADRB2,
AFAP1L2, AGAP2, AGFG2, AGPAT4, AGRN, AGTPBP1, AHCYL1, AHCYL2, AIF1L, AIG1, AK3, AK9, AKAP11, AKR1A1, AKR1B1, AKR7A2, ALAD, ALAS1, ALCAM, ALDH1A1, ALDH1A3, ALDH3A2, ALDH4A1, ALDH6A1, ALG6
